LJP007 HT29 24H-GDC-0068-10
Homo sapiens, Enrichr library LINCS L1000 Chem Pert

Set type: genes differentially expressed after treatment with a drug or compound
Resource: https://clue.io/

Up-regulated or higher (168):
DUSP6, CST1, IFI27, AKR1C3, WDTC1, SH3BGRL, ALDH2, SLC1A1, GPR137B, DAB2, GOLGA8H, MACF1, LIMS1, LY96, LGALS8, GPNMB, ERBB2, PAPSS2, ME3, DNMBP, HLA-G, GULP1, MAFF, FGG, RPS4Y1,
ERBB3, CEACAM5, FOXO4, SERPINB1, TFF1, MVP, DYNLRB1, CLEC2B, TFF2, PSMB8, ISG20, SFXN3, CST3, SYT1, DUSP1, CD55, APOD, CRIP1, BEX1, PROS1, CCDC92, SERPINB9, VIM, FHL1, OPN3,
TNFSF10, TFF3, AXL, TSPAN8, TFPI, TAX1BP3, CCNG2, S100P, TPBG, IGFBP1, BACE2, TPP1, DDX3Y, DUSP4, KDM5D, DYNLT3, AHR, IDS, PDZK1IP1, BMP4, ANXA3, EIF1AY, PLAAT3, IRS2, ALDH1A1,
LRP10, IGFBP2, ATP9A, CAV2, KRT18, FOXJ3, ITGB5, LAMP1, MTCL1, TM4SF1, LEPROT, KCNK1, SULT1C2, CITED2, CCN2, SLC25A24, ABCC3, HLA-E, EPS8, EDN1, MYO6, OPTN, GRN, EGFR, SMPDL3A,
OSBPL10, PTGER4, STX1A, TCF7L2, ACSL5, QPCT, BZW2, CEACAM6, SOX4, CP, MUC5B, IFI6, IRS1, FCGBP, SH3BGRL3, PAWR, ANXA4, GSN, TUBA1A, TMEM14A, TCN1, TMC5, RNASE4, F2RL1, AMIGO2,
KLF6, NT5E, CLIC4, BASP1, CCN1, PROM1, RABAC1, SPOCK1, S100A13, PRSS23, AMOTL2, TOX3, MBNL2, TSPAN4, CTSA, CXCR4, MT1E, HSD17B11, CRIM1, SYBU, PGLS, AGR2, MFAP5, CTBP2, NR2F2,
IER3, NPTX2, SLC75A1, POLD4, RGS5, ANK3, GCNT3, CXCL14, DNM1, RND3, CYFIP2, SLC67A1, KDELR3, PLAC8, ADGRG6, GNB5, ADIRF, LGALS2

Down-regulated or lower (77):
AK4, AQP1, AURKA, AUTS2, BCHE, BIRC5, BUB1, CALB1, CCNA2, CCND2, CDC20, CDCA8, CDK1, CHEK2, COL15A1, CPE, CRELD2, FAM107A, FEN1, FKBP5, G0S2, GALNT3, GFAP, GINS1, GINS2,
GPM6B, GRIA2, IL1RAP, IL1RN, ITM2A, KIF14, KIF20A, LAP3, LPL, LTF, MAL, MAP4K4, MIR9-1HG, MRPS7, MYCBP, NCBP1, NEK2, NKX2-2, NKX3-1, NUP85, OLFM1, PAICS, PCNA, PDXK, PEG10,
PFN2, PLK1, POLE3, POSTN, PPAT, RFC2, RFC3, RRM1, S100A2, S100A8, S100A9, SCRG1, SERPINF1, SLC39A8, SLC5A6, SLC7A5, SMC1A, SORD, STEAP3, SULF1, TDO2, TFRC, TMT1A, TMX2, TSC22D3,
VDAC1, WNT5A
